Set: IL2RA
Species: Homo sapiens
Database: Harmonizome dataset LINCS L1000 CMAP CRISPR Knockout Consensus Signatures
Description: interleukin 2 receptor, alpha. The interleukin 2 (IL2) receptor alpha (IL2RA) and beta (IL2RB) chains, together with the common gamma chain (IL2RG), constitute the high-affinity IL2 receptor. Homodimeric alpha chains (IL2RA) result in low-affinity receptor, while homodimeric beta (IL2RB) chains produce a medium-affinity receptor. Normally an integral-membrane protein, soluble IL2RA has been isolated and determined to result from extracellular proteolyisis. Alternately-spliced IL2RA mRNAs have been isolated, but the significance of each is presently unknown. Mutations in this gene are associated with interleukin 2 receptor alpha deficiency.[provided by RefSeq, Nov 2009] (NCBI Entrez Gene Database, 3559)
Link: https://ncbi.nlm.nih.gov/gene/3559
Set type: gene perturbation
Association: gene-gene associations by differential expression of gene A following perturbation of gene B
Measurement: gene expression by L1000 assay

Increased expression (249):
TPSAB1, JCHAIN, TM4SF1, CYP1B1, PMP22, PLK2, LGR5, AKR1C3, TIMM22, VTCN1, OLFM4, DNMT3A, TNC, DGKZ, CDK2AP1, DPYSL2, ZDHHC6, PDGFRA, SOX9, POU2AF1, AKR1B1, GABRP, LTF, REG1A, IPO13,
STK26, DEPTOR, GNA11, RNASE1, PRG2, FXYD2, PTK2, PILRB, AGAP1, EML3, SSBP2, CP, PLOD2, FST, SCGB1D2, SNAI2, KRT14, GLS, GNG11, MAP7, PDLIM4, GADD45A, LGR4, TSPYL5, BTF3P11,
CDC42EP3, GGT1, CHGA, CTBP2, TGFB1, CD79A, PGGHG, CD40, SPINK1, PLPP3, GSDMB, PTMS, POLE, TOB1, TNFRSF25, SORBS2, SLC7A5, AGTR1, SNRNP70, LIMD2, CPB1, PSD3, DAB2, SLC37A4, CXCL14,
TGFBI, EMP3, DGKD, PTP4A3, LUC7L3, TXLNA, LRFN4, MEST, RTN3, BASP1, DDAH1, GRK2, PRKACB, TCEAL9, MMP7, CRYM, AGR2, LSS, KANK1, SCN3A, SUN1, COMP, ACO2, MGAM, P4HTM,
SMAD7, ATP2A3, CAMP, TGFB1I1, WSB1, KRT17, COL6A2, NPM3, EHBP1L1, PIEZO1, ARHGEF1, CRISP3, DCLK1, SCD, MET, IDO1, REG3A, CSGALNACT1, RRAGA, CXCL1, VCAM1, MZB1, PNISR, NUPR1, ENC1,
SPRY2, AMDHD2, BICC1, ARNT2, DPP4, CYBA, NID2, PIGR, CBX6, GRIA2, CPA3, SIX2, TNFRSF17, PLXND1, MAPK6, SLC38A1, CEACAM6, RNF19B, CRIM1, ADAMDEC1, CLCN7, CACNA1A, ICAM2, PTP4A2, PDGFD,
ANPEP, IGFBP1, NPY, ABCA2, HTRA1, ATG4B, TMEM165, TSPO, NUSAP1, ARGLU1, CXCL9, LEPR, PKM, PRUNE2, SNAP25, SOCS5, CCN3, KRAS, CTSK, CCL13, SLC25A14, BTG1, LDOC1, ACSL4, PNN,
PTK2B, ISYNA1, SGCE, TMC5, PDE4DIP, CCNL2, TCN1, BPI, TYMS, GJA1, AP1G2, PCNA, MAD2L1, APOB, BRD1, SPRY1, KCTD12, TNFRSF14, BMI1, HAUS3, CRY1, PDZRN3, PRKAR2B, DEFA5, RCAN2,
TRIB2, MPRIP, PROS1, NAA40, S100A6, PFKL, HSPG2, LMNA, CRLF1, EFHD2, PPP6R2, OAT, CALD1, CD209, LRBA, LGALS2, SKIC2, NAXD, SBF1, TARDBP, DNMT1, HSF4, CYTL1, NNMT, PAX5,
IQGAP2, NSUN5P1, VASP, HDC, CD7, KIF5B, NDUFV1, SULT1C2, PDE1A, ATXN10, PEG10, DEFA4, CAMKK2, PXDC1, GALNT1, H1-0, DAPK1, METTL17, EXT1, SH3BP4, ARHGAP22, STAB1, NEO1, BUB3

Decreased expression (250):
IFI27, ATP6V1D, ISG15, IFIT1, MX1, LAMP3, DHRS2, SYNGR3, KRT18, SCNN1A, HBB, CYP4B1, SELENOP, IFI6, IFI44L, IFITM1, ARID4A, MAL, GNAS, CAMK2N1, MCL1, RETREG1, OAS1, SPRR3, ARG2,
CDC20, XPO7, HERC6, ADAM10, THBS2, ZMAT3, OAS2, PLIN3, CARHSP1, MX2, GM2A, NEBL, TM9SF3, RAB11FIP1, CARMIL1, SELL, GNA13, GREB1, IFIT3, ABCG2, SP110, ANOS1, HOPX, NPIPB3, SCGB1A1,
OXTR, FLRT3, ALDH5A1, TAF9B, FRS2, BST2, LGALS13, AQP1, TNNC1, CNOT4, PRDX6, ESR1, SRPX2, AGPS, TRIM14, ALOX15B, GYPC, RNF125, TNFAIP3, SORL1, RPP40, IFI16, COG7, DDX11, SHROOM2,
SFTPA2, CAPG, GDE1, MRPL57, EXOC5, CD36, HOMER2, DIRAS3, IRF9, RPL36, ZNF586, RAB8B, HEATR1, IFI44, HERC5, GSTT1, ALDH1A3, STIMATE, ANXA1, KRT13, CES1, ACAT2, SLC4A1, TRHDE, TUBB2B,
UBE2H, KLK13, CX3CR1, RPH3AL, TANK, ATF3, EIF2S3, RIGI, RARRES2, CYP2B6, IGF1, HSPD1, ELL2, KLK10, DCTN4, DMAC2L, NID1, TFAP2C, KCNJ15, MED6, SFTPC, RDH11, SFTPD, RANBP9, DEFB1,
CD99, TRIM22, DYNLRB1, BLVRB, PDZD2, FCN3, GSS, GTF2H2B, S100A14, FAXDC2, ISG20, FOXO1, HLA-B, MT1X, JPT1, MRPS33, ERGIC3, EGR2, RHCG, CD53, MYO1C, SPARC, LGALS3BP, XRCC5, NELL2,
FABP4, TSPAN31, MINDY2, TNIP1, GLOD4, DNTT, LCP1, SEMA3A, RNF187, OLFML3, TCTA, NLGN4X, PLAUR, KRT1, ADPRM, TRIM58, UBE2L6, KLF6, PHLDA1, PTPRZ1, SLC7A11, UBXN7, LRRC17, GAPDH, ATOX1,
MT2A, EPB42, BCHE, PTHLH, COL5A2, MFSD6, NDUFA3, SERPINB4, HSD11B1, SPRR1B, AP2B1, PALS1, DCBLD2, FABP7, ELAVL1, NOD2, RSAD2, FN1, TRMT2B, MREG, RLN1, FZD3, ZFYVE26, SERPINB6, NEFH,
VLDLR, NKX2-2, TGFBR3, ZNF185, SCAMP1, POLR2I, DUOX1, UQCR11, ASH2L, MSLN, ARHGEF6, GTF2I, RMND1, TGFB3, PPP1R11, ARHGEF3, SIAH2, BCAT1, ABCA3, PPBP, DSTYK, TREM1, RETREG3, ACOT7, AKAP8,
INSR, FAR2, MYH10, TSPAN13, HIPK3, PTBP3, KLF3, CPD, CMAHP, ZYX, IL1A, IFITM3, SP100, CIAO1, UQCRH, SPRR2B, SS18, KIAA0040, INAVA, CSF1R, ABHD5, LY6D, ELOVL1, CDH1, RASSF2
